Genes Up-Regulated In Genes Changed In Vehicle Treated Vs Untreated Friedreich Ataxia Patient Blood Cells GSE30933
Mus musculus, Enrichr library HDSigDB Mouse 2021

Study: GSE30933
Set type: gene signatures collected for Huntington's disease research
Resource: https://www.hdinhd.org/

Genes (96):
- Impdh1 (inosine monophosphate dehydrogenase 1)
- Ap5s1 (adaptor-related protein 5 complex, sigma 1 subunit)
- Fam174c (family with sequence similarity 174, member C)
- Spint2 (serine protease inhibitor, Kunitz type 2)
- Dpp7 (dipeptidylpeptidase 7)
- Plxna3 (plexin A3)
- Zbtb48 (zinc finger and BTB domain containing 48)
- Tbc1d2b (TBC1 domain family, member 2B)
- Aspscr1 (ASPSCR1 tether for SLC2A4, UBX domain containing)
- Atp13a1 (ATPase type 13A1)
- Bag6 (BCL2-associated athanogene 6)
- Ercc2 (excision repair cross-complementing rodent repair deficiency, complementation group 2)
- Cog4 (component of oligomeric golgi complex 4)
- Sult1a1 (sulfotransferase family 1A, phenol-preferring, member 1)
- P3h1 (prolyl 3-hydroxylase 1)
- Fig4 (FIG4 phosphoinositide 5-phosphatase)
- Shfl (shiftless antiviral inhibitor of ribosomal frameshifting)
- Galt (galactose-1-phosphate uridyl transferase)
- Rcn3 (reticulocalbin 3, EF-hand calcium binding domain)
- Tmem255b (transmembrane protein 255B)
- Exoc3 (exocyst complex component 3)
- Btn2a2 (butyrophilin, subfamily 2, member A2)
- Fbxl6 (F-box and leucine-rich repeat protein 6)
- Idh3g (isocitrate dehydrogenase 3 (NAD+), gamma)
- Ddx41 (DEAD box helicase 41)
- Ltbp4 (latent transforming growth factor beta binding protein 4)
- Celf6 (CUGBP, Elav-like family member 6)
- Rps19bp1 (ribosomal protein S19 binding protein 1)
- Gba2 (glucosidase beta 2)
- Bcat2 (branched chain aminotransferase 2, mitochondrial)
- Med25 (mediator complex subunit 25)
- C1qtnf6 (C1q and tumor necrosis factor related protein 6)
- Arfgap1 (ARF GTPase activating protein 1)
- Gripap1 (GRIP1 associated protein 1)
- Cdk2ap2 (cyclin dependent kinase 2 associated protein 2)
- Eif6 (eukaryotic translation initiation factor 6)
- Tab1 (TGF-beta activated kinase 1/MAP3K7 binding protein 1)
- Lrrc28 (leucine rich repeat containing 28)
- Cox15 (cytochrome c oxidase assembly protein 15)
- Snapc2 (small nuclear RNA activating complex, polypeptide 2)
- Tcea2 (transcription elongation factor A (SII), 2)
- Stk25 (serine/threonine kinase 25 (yeast))
- Elf4 (E74 like ETS transcription factor 4)
- Ano10 (anoctamin 10)
- Dennd3 (DENN domain containing 3)
- Hectd3 (HECT domain E3 ubiquitin protein ligase 3)
- Tagln (transgelin)
- Tfpt (TCF3 (E2A) fusion partner)
- Lrsam1 (leucine rich repeat and sterile alpha motif containing 1)
- Trim26 (tripartite motif-containing 26)
- Ripk3 (receptor-interacting serine-threonine kinase 3)
- Ankhd1 (ankyrin repeat and KH domain containing 1)
- Serpinf2 (serine (or cysteine) peptidase inhibitor, clade F, member 2)
- Shkbp1 (Sh3kbp1 binding protein 1)
- Lztr1 (leucine-zipper-like transcriptional regulator, 1)
- Arpc4 (actin related protein 2/3 complex, subunit 4)
- Miip (migration and invasion inhibitory protein)
- Marchf2 (membrane associated ring-CH-type finger 2)
- Gtpbp2 (GTP binding protein 2)
- Selenoo (selenoprotein O)
- Tubg2 (tubulin, gamma 2)
- Ptrh1 (peptidyl-tRNA hydrolase 1 homolog)
- Triobp (TRIO and F-actin binding protein)
- Snhg11 (small nucleolar RNA host gene 11)
- Vps52 (VPS52 GARP complex subunit)
- Ces4a (carboxylesterase 4A)
- Tmem175 (transmembrane protein 175)
- Rnf123 (ring finger protein 123)
- Upf1 (UPF1 RNA helicase and ATPase)
- Mbd6 (methyl-CpG binding domain protein 6)
- Nudt16 (nudix hydrolase 16)
- Piezo1 (piezo-type mechanosensitive ion channel component 1)
- Sco2 (SCO2 cytochrome c oxidase assembly protein)
- Scamp2 (secretory carrier membrane protein 2)
- Slc26a6 (solute carrier family 26, member 6)
- Fam193b (family with sequence similarity 193, member B)
- Whr1 (winged helix repair factor 1)
- Rab24 (RAB24, member RAS oncogene family)
- Dpm2 (dolichyl-phosphate mannosyltransferase subunit 2, regulatory)
- Slx1b (structure-specific endonuclease subunit SLX1B)
- B4galt7 (beta-1,4-galactosyltransferase 7)
- Apba3 (amyloid beta precursor protein binding family A member 3)
- Rrbp1 (ribosome binding protein 1)
- Uba7 (ubiquitin-like modifier activating enzyme 7)
- Tmem234 (transmembrane protein 234)
- Hgh1 (HGH1 cochaparone)
- Ptcd1 (pentatricopeptide repeat domain 1)
- Snx6 (sorting nexin 6)
- Myef2l (myelin expression factor 2 like)
- Fam89b (family with sequence similarity 89, member B)
- Gpr137 (G protein-coupled receptor 137)
- Mvb12b (multivesicular body subunit 12B)
- Flad1 (flavin adenine dinucleotide synthetase 1)
- Zgpat (zinc finger, CCCH-type with G patch domain)
- Dnajb12 (DnaJ heat shock protein family (Hsp40) member B12)
- Ssh3 (slingshot protein phosphatase 3)
